Organism: Rattus norvegicus
Source: Enrichr library DrugMatrix
Set type: genes differentially expressed in rat or human cells and tissues after a compound
Resource: https://ntp.niehs.nih.gov/drugmatrix/

Up-regulated or higher (303):
A2m, Abcb6, Acly, Acsl4, Acy1, Adh1c, Afg3l2, Agt, Ahcy, Aif1, Akap17a, Alb, Anapc5, Ap2m1, Apcs, Apoa1, Apoa2, Apoa5, Apoc1, Arhgef3, Arpin, As3mt, Asgr1, Asic3, Aspg,
Atad3a, Tat, Atp13a1, Atp1b1, Atp5mf, Atp5po, Avpr1a, Azgp1, Banf1, Bckdhb, Bola1, Btg2, C1qa, C1qb, C1qbp, C1qc, Cbs, Ccl6, Cd14, Cd74, Cdkn1a, Cdo1, Cdv3l1, Cfap20, Cfl1,
Chchd3, Chd7, Cldn3, Clk4, Clu, Col4a1, Cops4, Cops6, Cops9, Cox19, Ctsf, Ctsl, Cxcl1, Cxcl9, Cyb5a, Cyp1a2, Cyp2c22, Cyp2c6, Cyp2e1, Cyp3a18, Cyp3a23-3a1, Cyp7a1, Dapk1, Dcxr, Dgat2,
Dnajb9, Dynll2, Eif3h, Eif4a1, Eif4ebp1, Eif5, Emc10, Emc3, Enc1, Ephx1, Etf1, Etfb, Ethe1, Exosc5, F10, Fahd2a, Fbxo7, Fbxw5, Fcgrt, Fgf9, Fmo5, Ftcd, G6pc1, Gabarap, Gamt,
Gchfr, Gjb1, Glod5, Glyatl2, Gmfg, Gnmt, Grhpr, Gsta2, Gstp1, H1f0, Haao, Hexa, Hmga2, Hmgn1, Hrg, HSD3B, Il6r, Inmt, Ip6k1, Irak1, Irf7, Isyna1, Itih3, Itpa, Jtb,
Klf9, Lamp1, Laptm4b, Lhpp, LOC679725, Lypla2, Macrod1, Man2c1, Mapk6, Mat1a, Mbd3, Mecr, Mfsd2a, Mgst1, Micos10, Mif, Mogs, Mpnd, Mpst, Mrpl16, Mrpl28, Mrpl52, Mrps12, Mrps35, Msrb1,
Naxd, Ncln, Ndufa10l1, Ndufa3, Ndufa5, Ndufb5, Ndufb7, Ndufs7, Nedd8, Nlgn2, Nme2, Nob1, Nop53, Npc2, Nptxr, Nqo1, Nr1i2, Nsun2, Ntmt1, Nudt4, Nupr1, Ola1, Orm1, Os9, Osbpl9,
Pabir1, Pacc1, Pbld1, Pccb, Pck1, Pdlim1, Per1, Pfdn1, Pfkfb1, Pgam1, Pgap6, Pgcka1, Pgls, Phpt1, Pigr, Pitpnb, Pkdcc, Pkp2, Plbd2, Plcg1, Plpbp, Plpp3, Pmpca, Pmvk, Pnpla2,
Polg2, Polr1b, Pon2, Ppan, Prelid1, Proc, Prodh1, Psmc1, Psmc4, Psmd9, Psme4, Pttg1ip, Pxmp4, Rab17, Rack1, Rbbp7, Rbis, Rbp1, Reep6, Retreg1, Rexo2, RGD1561181, RGD1563521, RGD1564906, Rhog,
Rnaset2, Rnf8, Rnps1, Rpl10, Rpl10a, Rpl12, Rpl23, Rpl29, Rps11, Rps19, Rps3a, Rps6, Rps8, Rpsa, Rrp7a, Rsl1d1, RT1-Da, Samm50, Sar1b, Sars1, Scarb1, Sdf4, Sdhb, Sds, Selenow,
Sephs2, Serpina3n, Serping1, Sgta, Slc25a25, Slc26a8, Slc38a2, Slc39a4, Slco2b1, Slpi, Smpd1, Snrpel1, Snx5, Sod1, Sptlc1, St3gal6, Stap2, Stard10, Stat3, Sumo3, Timm13, Tmed9, Tmem176a, Tmem97, Tnfsf12,
Tob2, Tpt1, Trappc6a, Trim28, Tsku, Ttc13, Tyrobp, Uba2, Ubald1, Ube2b, Ube2g2, Ubl4a, UGT1A6, Upb1, Uqcrh, Urah, Urod, Use1, Usf2, Vdac2, Vdac3, Wbp1l, Wdr12, Wdr83os, Wfdc2,
Zfand6, Zfp189, Zfp354a

Down-regulated or lower (297):
Mpc1, Copz1, Spp2, Pon1, Icam1, Cpq, Acadm, Cxxc5, Stt3b, Tmem126a, Dio1, Nfe2l2, LOC120102456, Rpl6, Uox, Cp, Cept1, Fbp1, Gk, Psmb4, Phlda3, Slc34a2, Helz2, Ca3, Kynu,
Usp38, Tbca, Mst1, Iah1, Fads1, Pxmp2, SULT1C1, Tsc22d1, Kdelr1, Alas2, Creld2, Bsg, Lrp1, Coa5, Mrps7, Hp, Canx, RGD1565157, Ctsc, Cavin3, Araf, Sdf2l1, Nsdhl, Fth1, Tspan12,
Serp1, Sult2a1, Cpb2, Znrf1, Selenop, Decr1, Rps17, Rreb1, Tm4sf4, Gbe1, Cyp4f6, Pts, Tubb4b, Hacl1, Sparc, Eef2, Retsat, Ldha, C2, Cox7b, Tmem150a, Smad5, Vps29, Txnip, Vegfa,
Kcna2, Cyp51, Rps10, Nfib, Rnase4, Cyp2f4, Cyp2a2, C13h1orf115, Ybx3, Cfi, Atp5mc2, Copb2, Stac3, LOC685548, Pemt, Gne, Psma4, Zfp36l1, Smim14, Dab2ip, Map2k5, Sert1, Cdc50a, Kank1, Dhtkd1,
Kmt2b, Atp5f1c, Lamp2, Gnpnat1, Ldhal1, Pfdn5, Ints13, Sec11a, Mgat4b, Idi1, Secisbp2l, Srsf5, Son, Cib2, C4bpb, RGD1309362, RGD1565889, Yrdc, Fads2, Ddx6, Adi1, Aldh6a1, Nme1, Sc5d, Rps15,
Mtch2, Tmed2, C3, Serpind1, Txn1, Cd302, Manf, Hal, Nipsnap3a, Ephx2, Akr1d1, Abcb11, Bkgd, Rida, Marchf6, Cstb, Kdelr2, Cbr4, Mrpl41, Dnajc3, Ces1c, Nr1h3, Rnls, Pah, Lcat,
Rarres2, Osgin1, Pc, Cideb, Atp5mc1, Ndufb8, Pgrmc1, Tmed7, Pdia3, Rpl32, Mvd, Enpp1, Fam162a, Serpina10, Pdcd6ip, Atp5pb, Hadhb, Cth, Smagp, Cyp2c11, Sult1e1, Prkd3, Atp5f1a, Acox1, Acsl1,
Lage3, Gdi2, Irf2bpl, Grpel1, C9, Abhd2, Khk, Uso1, Cycs, Insig2, Ehhadh, Hao2, Rdh7, Yipf5, Enpp3, Eef1b2, Plg, Hadh, Cdh1, Clic2, G0s2, Clpx, Notch2, Luc7l2, Gc,
Hsd17b2, Crb3, Amfr, LOC100125365, Fasn, Csrp1, Hprt1, Srd5a1, Fgb, Hspe1, Prph, Id2, Baat, Ldhd, Slc66a2, Nubp1, Nt5e, Ang, C18h18orf32, Tram1, Cxcl12, Ugdh, Hspa5, Rps20, Snw1,
Acads, Uqcrc2, Pcbp1, Ccdc126, Tmem14c, Serpina3c, Glul, Gstm1, Tmed10, Prdx1, Pnp, Slc37a4, Slc25a30, Comt, Cnot8, Psma1, Akr1c14, Dram2, Slc27a2, Gldc, Slc10a1, Slc25a20, Ei24, Cpeb4, Mgmt,
Ostf1, Fabp7, Ugt2b15, Napa, Arhgef19, Mal2, Stmp1, Prodh2, Ugp2, Arf4, Rpl39, Dnaja2, Nrep, Atp5mc3, Dpyd, Gstt3, Selenof, Rcl1, Pop5, LOC120101643, Msmo1, Mrpl53, Abcc6, Fabp1, Mcee,
Amacr, Slc19a2, Tmem205, Gucy1b2, Tcp1, Cdc42, LOC366772, Prdx4, Aldh3a2, Id3, Tmpo, Fetub, Ltbp4, Csad, C4bpa, Ppa1, Acaa2, Acadl, Isca2, Dpys, Mrpl15, Sigmar1

Gene set: Clomipramine-115 mg/kg in Water-Rat-Liver-5d
